Organism: Mus musculus (genes given as human orthologs)
Source: ChEA3 benchmark signatures
Content: genes that go down after a single transcription factor is knocked out, knocked down or overexpressed (GEO study)

Genes (225):
A2M, ACCSL, ADAT2, AHCYL1, ALDH6A1, AMPD3, ANKRD35, ANXA4, APOD, ATP6V1A, B3GNT5, BBS9, BCAP29, BHLHE40, BNIP3, BNIPL, BTG2, CALB2, CALCA, CALML4, CBR3, CCDC112, CCDC160, CD68, CD79B,
CDKN2A, CDO1, CEP135, CHAC1, CKMT1A, CLYBL, CMKLR1, COBL, CRYBG2, CRYZL1, CTBS, CTH, CYP1A1, DAZL, DDIT4, DDX4, DMRT1, DR1, DYNLT3, ECHS1, EFHC2, EGLN3, ELL3, ELOVL7, EMP1,
ENO1, EPHX2, FAH, FAHD1, FBXO17, FGD5, FKBP6, FMR1NB, FOCAD, FYN, G0S2, GGT1, GLI1, GLI2, GNA15, GPAT2, GPX2, GPX7, GRTP1, H2BC4, HAL, HCK, HEBP1, HIBCH, HK2,
HNRNPF, HORMAD1, HSF2BP, HSPB8, ICA1, IGIP, INHBB, IQGAP2, IRAG2, ITM2A, JAKMIP1, KDELR3, KLF4, KLK1, KLK8, KNL1, KRCC1, KRT7, LDHA, LIPC, LRRC2, LRRC31, LRRC34, LRRIQ4, LY75,
M1AP, MACROD1, MACROH2A2, MAEL, MAOA, MATN3, MCF2, MEF2B, MEG3, MPZL2, MRS2, MSL3, MST1, MT2A, MYH14, NAMPT, NAP1L3, NCAPG, NDRG2, NEDD1, NEFL, NEFM, NEUROD1, NIBAN1, NKX6-3,
NQO1, NT5DC1, NUAK2, NUBPL, NUDT12, NUPR1, NXF3, NXT2, OCLN, PATL2, PCSK1, PDCL2, PDE8A, PDE9A, PFKP, PGK1, PGM1, PHGDH, PHKB, PHLDA2, PI4K2B, PIR, PIWIL2, PLA2G12A, PLAAT3,
PLEKHB1, PLOD2, PLTP, PNMA2, PNMA5, POF1B, POLR1HASP, PRELID2, PRKAA2, PRPS1, PRPS2, PSMA8, PSPH, QPRT, RAB18, RAB29, RAB33A, RAP1GAP2, RASGRP2, RDH11, REC114, RETREG1, RHBDD1, RHOV, RLF,
RRM2B, RWDD2A, SFXN3, SGK3, SH3BGRL, SIAH2, SLC25A31, SLC47A1, SLC67A1, SLCO4A1, SMARCA1, SMARCD3, SOHLH2, SOWAHB, SPIC, SPRYD7, ST8SIA1, ST8SIA6, STARD4, STC2, STEAP1, STK31, STMN2, STMN3, SUCLG2,
SYCE1, SYCP3, TAGLN2, TCFL5, TEX11, TEX14, TIPARP, TMEM205, TNFSF13, TPI1, TRIB3, TRIM63, TSTD3P, TTC21B, TTC29, TUBB2B, TXNIP, UFSP2, ULBP1, UPP1, URAHP, USHBP1, VPS35, WDR35, WFDC2

Experiment: TFAP2C KO MOUSE GSE45941 CREEDSID GENE 1488 DOWN
